# Neratinib_LS 180

Organism: Homo sapiens
Source: Harmonizome dataset Tahoe Therapeutics Tahoe 100M Perturbation Atlas
Set type: drug perturbation
Association: gene-drug perturbation associations by differential expression of gene following drug perturbation
Measurement: gene expression by RNA-seq

Neratinib perturbation in LS 180 cell line (Tahoe Therapeutics)

Increased expression (100):
- RNF145 (ring finger protein 145)
- TXNIP (thioredoxin interacting protein)
- MUC6 (mucin 6, oligomeric mucus/gel-forming (gene/pseudogene))
- EREG (epiregulin)
- HSP90AB1 (heat shock protein 90 alpha family class B member 1)
- CDC42BPA (CDC42 binding protein kinase alpha)
- BIRC6 (baculoviral IAP repeat containing 6)
- FNBP1L (formin binding protein 1 like)
- FTH1 (ferritin heavy chain 1)
- SLCO1B3 (solute carrier organic anion transporter family member 1B3)
- WAC (WW domain containing adaptor with coiled-coil)
- GOLGA4 (golgin A4)
- CTBP2 (C-terminal binding protein 2)
- WASF2 (WASP family member 2)
- MLEC (malectin)
- PIGR (polymeric immunoglobulin receptor)
- EHF (ETS homologous factor)
- NUP58 (nucleoporin 58)
- DHX15 (DEAH-box helicase 15)
- UBA6 (ubiquitin like modifier activating enzyme 6)
- RBPJ (recombination signal binding protein for immunoglobulin kappa J region)
- MED13L (mediator complex subunit 13L)
- KRT18 (keratin 18)
- SETD5 (SET domain containing 5)
- PPARG (peroxisome proliferator activated receptor gamma)
- YTHDC1 (YTH N6-methyladenosine RNA binding protein C1)
- NCOR1 (nuclear receptor corepressor 1)
- IBTK (inhibitor of Bruton tyrosine kinase)
- PTBP3 (polypyrimidine tract binding protein 3)
- FOXO1 (forkhead box O1)
- PPP2R2A (protein phosphatase 2 regulatory subunit Balpha)
- SLC35A3 (solute carrier family 35 member A3)
- RAB3GAP1 (RAB3 GTPase activating protein catalytic subunit 1)
- AFDN (afadin, adherens junction formation factor)
- CUL3 (cullin 3)
- WDR43 (WD repeat domain 43)
- PAN3 (poly(A) specific ribonuclease subunit PAN3)
- SNX13 (sorting nexin 13)
- GIGYF2 (GRB10 interacting GYF protein 2)
- ADAM17 (ADAM metallopeptidase domain 17)
- TMF1 (TATA element modulatory factor 1)
- UBR5 (ubiquitin protein ligase E3 component n-recognin 5)
- ESRP1 (epithelial splicing regulatory protein 1)
- CD46 (CD46 molecule)
- SLK (STE20 like kinase)
- PTEN (phosphatase and tensin homolog)
- SOS1 (SOS Ras/Rac guanine nucleotide exchange factor 1)
- ESYT2 (extended synaptotagmin 2)
- EXOC1 (exocyst complex component 1)
- EIF4G2 (eukaryotic translation initiation factor 4 gamma 2)
- COPA (coat protein complex I subunit alpha)
- UPF2 (UPF2 regulator of nonsense mediated mRNA decay)
- SREK1 (splicing regulatory glutamic acid and lysine rich protein 1)
- PKN2 (protein kinase N2)
- ARHGAP29 (Rho GTPase activating protein 29)
- ETNK1 (ethanolamine kinase 1)
- SENP6 (SUMO specific peptidase 6)
- LRBA (LPS responsive beige-like anchor protein)
- HSPD1 (heat shock protein family D (Hsp60) member 1)
- CHD9 (chromodomain helicase DNA binding protein 9)
- CYP51A1 (cytochrome P450 family 51 subfamily A member 1)
- FAM13A (family with sequence similarity 13 member A)
- LBR (lamin B receptor)
- ATP11B (ATPase phospholipid transporting 11B (putative))
- ITCH (itchy E3 ubiquitin protein ligase)
- FBXW7 (F-box and WD repeat domain containing 7)
- COG5 (component of oligomeric golgi complex 5)
- REV3L (REV3 like, DNA directed polymerase zeta catalytic subunit)
- NCKAP1 (NCK associated protein 1)
- RAB6A (RAB6A, member RAS oncogene family)
- UBE3A (ubiquitin protein ligase E3A)
- CENPF (centromere protein F)
- NKTR (natural killer cell triggering receptor)
- CDH17 (cadherin 17)
- PSME4 (proteasome activator subunit 4)
- HSD17B12 (hydroxysteroid 17-beta dehydrogenase 12)
- EPS8 (EGFR pathway substrate 8, signaling adaptor)
- SREBF2 (sterol regulatory element binding transcription factor 2)
- ZMYM2 (zinc finger MYM-type containing 2)
- PCDHB16 (protocadherin beta 16)
- PHLDA1 (pleckstrin homology like domain family A member 1)
- ARHGAP32 (Rho GTPase activating protein 32)
- ZFC3H1 (zinc finger C3H1-type containing)
- ITGA6 (integrin subunit alpha 6)
- AP3S1 (adaptor related protein complex 3 subunit sigma 1)
- NF1 (neurofibromin 1)
- EIF4G1 (eukaryotic translation initiation factor 4 gamma 1)
- ANKIB1 (ankyrin repeat and IBR domain containing 1)
- KDM2A (lysine demethylase 2A)
- HELZ (helicase with zinc finger)
- RARS1 (arginyl-tRNA synthetase 1)
- PRRC1 (proline rich coiled-coil 1)
- MON2 (MON2 regulator of endosome-to-Golgi trafficking)
- GFPT1 (glutamine--fructose-6-phosphate transaminase 1)
- RFX7 (regulatory factor X7)
- TOP2A (DNA topoisomerase II alpha)
- U2SURP (U2 snRNP associated SURP domain containing)
- PPM1A (protein phosphatase, Mg2+/Mn2+ dependent 1A)
- FAM120A (family with sequence similarity 120 member A)
- TNS4 (tensin 4)

Decreased expression (100):
- TMSB10 (thymosin beta 10)
- GAPDH (glyceraldehyde-3-phosphate dehydrogenase)
- PTMA (prothymosin alpha)
- TPT1 (tumor protein, translationally-controlled 1)
- RPLP1 (ribosomal protein lateral stalk subunit P1)
- RPS6 (ribosomal protein S6)
- RPS19 (ribosomal protein S19)
- RPS8 (ribosomal protein S8)
- RPL35A (ribosomal protein L35a)
- RPL34 (ribosomal protein L34)
- RPS12 (ribosomal protein S12)
- RPL23 (ribosomal protein L23)
- CD55 (CD55 molecule (Cromer blood group))
- RPLP2 (ribosomal protein lateral stalk subunit P2)
- RPL12 (ribosomal protein L12)
- RPL36 (ribosomal protein L36)
- HSP90B1 (heat shock protein 90 beta family member 1)
- RPL37A (ribosomal protein L37a)
- MT2A (metallothionein 2A)
- FTL (ferritin light chain)
- EZR (ezrin)
- RPL9 (ribosomal protein L9)
- RPS24 (ribosomal protein S24)
- RPL26 (ribosomal protein L26)
- ONECUT3 (one cut homeobox 3)
- MYO1E (myosin IE)
- RPL31 (ribosomal protein L31)
- GPRC5A (G protein-coupled receptor class C group 5 member A)
- ATP1B1 (ATPase Na+/K+ transporting subunit beta 1)
- RPL11 (ribosomal protein L11)
- RPL32 (ribosomal protein L32)
- RPL19 (ribosomal protein L19)
- RPL5 (ribosomal protein L5)
- RPS25 (ribosomal protein S25)
- RPS3 (ribosomal protein S3)
- RPS29 (ribosomal protein S29)
- VCL (vinculin)
- RPL17-C18orf32 (RPL17-C18orf32 readthrough)
- EIF1 (eukaryotic translation initiation factor 1)
- RPS13 (ribosomal protein S13)
- ACTG1 (actin gamma 1)
- GMDS (GDP-mannose 4,6-dehydratase)
- RPS11 (ribosomal protein S11)
- RPS27 (ribosomal protein S27)
- EXT1 (exostosin glycosyltransferase 1)
- RPS23 (ribosomal protein S23)
- RPS21 (ribosomal protein S21)
- RPL7A (ribosomal protein L7a)
- RPL13A (ribosomal protein L13a)
- ISG15 (ISG15 ubiquitin like modifier)
- RPS20 (ribosomal protein S20)
- S100P (S100 calcium binding protein P)
- RPL28 (ribosomal protein L28)
- RPS27A (ribosomal protein S27a)
- HSPA5 (heat shock protein family A (Hsp70) member 5)
- PDE4D (phosphodiesterase 4D)
- SLC12A2 (solute carrier family 12 member 2)
- AHNAK (AHNAK nucleoprotein)
- RPL18 (ribosomal protein L18)
- S100A9 (S100 calcium binding protein A9)
- RPS17 (ribosomal protein S17)
- S100A10 (S100 calcium binding protein A10)
- RPL37 (ribosomal protein L37)
- RPL35 (ribosomal protein L35)
- RPL7 (ribosomal protein L7)
- RPS10 (ribosomal protein S10)
- ASPH (aspartate beta-hydroxylase)
- NDRG1 (N-myc downstream regulated 1)
- KRT8 (keratin 8)
- AGAP1 (ArfGAP with GTPase domain, ankyrin repeat and PH domain 1)
- AREG (amphiregulin)
- RPS14 (ribosomal protein S14)
- RPL27 (ribosomal protein L27)
- KLF5 (KLF transcription factor 5)
- ANTXR2 (ANTXR cell adhesion molecule 2)
- LOC112694756 (uncharaterized LOC112694756)
- RPS16 (ribosomal protein S16)
- CEMIP (cell migration inducing hyaluronidase 1)
- KLF6 (KLF transcription factor 6)
- RPLP0 (ribosomal protein lateral stalk subunit P0)
- PKM (pyruvate kinase M1/2)
- UQCRB (ubiquinol-cytochrome c reductase binding protein)
- LOC102724023 (glutamine amidotransferase class 1 domain containing 3B)
- ZSWIM6 (zinc finger SWIM-type containing 6)
- RPL36A (ribosomal protein L36a)
- RPL8 (ribosomal protein L8)
- TPM4 (tropomyosin 4)
- PITPNC1 (phosphatidylinositol transfer protein cytoplasmic 1)
- SMYD3 (SET and MYND domain containing 3)
- HSP90AA1 (heat shock protein 90 alpha family class A member 1)
- MUC13 (mucin 13, cell surface associated)
- LMNA (lamin A/C)
- RPL38 (ribosomal protein L38)
- RPL30 (ribosomal protein L30)
- RACK1 (receptor for activated C kinase 1)
- EGR1 (early growth response 1)
- GBE1 (1,4-alpha-glucan branching enzyme 1)
- PTPRK (protein tyrosine phosphatase receptor type K)
- RPS4X (ribosomal protein S4 X-linked)
- CADPS (calcium dependent secretion activator)
